Organism: Homo sapiens
Source: Harmonizome dataset Tahoe Therapeutics Tahoe 100M Perturbation Atlas
Set type: drug perturbation
Association: gene-drug perturbation associations by differential expression of gene following drug perturbation
Measurement: gene expression by RNA-seq

Increased expression (100):
IGFBP3 VEGFA COL6A3 NDRG1 KCNMA1 PLEC CADM1 COL5A1 P4HB MYH9 EEF2 CALR FTH1 NAV2 RPL35A LOXL2 HIPK2 JARID2 CDH13 PDE10A RPL37A BHLHE40 CAMTA1 AGAP1 COL7A1
GFPT1 GBE1 HSP90B1 FTL RPS8 RERE HSPA9 EEF1A1 TNS1 PTK2 PTPRG SPOCK1 RABGEF1 DOCK5 RPS6 EGFR EFNA5 SLC5A3 GOLGA4 HIVEP2 KDM4C FNDC3B KMT2C ESYT2 GOLGB1
CMIP PPP1R15A SHB HILPDA FMNL2 PPP6R3 TAF15 MRTFA RPL37 MTDH HOOK2 TTC3 GYS1 ERRFI1 NFATC2 MMAB CDK13 RPL31 FAM219A ENO2 CCNY BACE2 ANKRD28 UBR5 SPTBN1
SEC61A1 SPSB1 ARF4 HM13 RAB2A UBR4 FGFR1 POLR2A BNIP3L PPP3CC MYO9B ADM ARHGAP22 KDM4B HMBOX1 HYOU1 COPA PGM3 MAP4K4 CD44 RUNX1 MICAL2 YEATS2 PITPNC1 EIF1

Decreased expression (100):
VIM, TIMP3, MT2A, GAPDH, COL1A1, COL1A2, FN1, SERPINE1, MARCKS, TFPI, TMSB10, VCAN, CXCL8, HSPA5, MAP1B, YWHAZ, MT1X, LOX, IFI6, INHBA, HSP90AA1, TM4SF1, TMSB4X, NKAIN3, VCL,
PARP14, DCBLD2, CALD1, PABPC1, KLF6, CALM1, LDHA, STC1, TPM4, FBN1, HMGA1, SAMD9, RIGI, TAGLN2, S100A10, NUCKS1, PFN1, TOP2A, ZBTB20, LGALS1, ITGB1, LY6E, PRSS23, CAV1, ANXA2,
ACTG1, TIMP1, ITGA2, TRIO, FOXP1, TUBB, IGFBP7, IL6ST, EDIL3, HMCN1, ADAMTS6, STAT1, HSP90AB1, ALCAM, CAVIN1, SMC4, IER3, PALLD, SEMA5A, TUBA1B, TPM1, POSTN, CCND1, PXDN, PHLDA1,
CALM2, ZFPM2, ITPR2, RRBP1, GLIPR1, SH3BGRL3, IFIT3, EIF4A1, PIEZO2, ZC3HAV1, DUSP6, RPLP0, MYO10, LIMS1, TMEM158, CKAP4, PDLIM5, RAD21, THY1, CNTN5, LOC112694756, BZW1, SDC2, ZFP36L1, CLIC4

Set: Adenine_HS-578T
Adenine perturbation in HS-578T cell line (Tahoe Therapeutics)
